Organism: Homo sapiens
Source: Enrichr library LINCS L1000 Chem Pert
Set type: genes differentially expressed after treatment with a drug or compound
Resource: https://clue.io/

Up-regulated or higher (89):
- AAK1 (AP2 associated kinase 1)
- ACSF2 (acyl-CoA synthetase family member 2)
- ADAM17 (ADAM metallopeptidase domain 17)
- AGER (advanced glycosylation end-product specific receptor)
- AHCYL2 (adenosylhomocysteinase like 2)
- ANGPT2 (angiopoietin 2)
- ANKRD34C (ankyrin repeat domain 34C)
- AOX1 (aldehyde oxidase 1)
- APAF1 (apoptotic peptidase activating factor 1)
- APOA1 (apolipoprotein A1)
- APOBEC3A (apolipoprotein B mRNA editing enzyme catalytic subunit 3A)
- APOBEC3B (apolipoprotein B mRNA editing enzyme catalytic subunit 3B)
- AQP1 (aquaporin 1 (Colton blood group))
- ART3 (ADP-ribosyltransferase 3 (inactive))
- ATN1 (atrophin 1)
- ATP8B2 (ATPase phospholipid transporting 8B2)
- ATXN2L (ataxin 2 like)
- AURKA (aurora kinase A)
- BCKDHB (branched chain keto acid dehydrogenase E1 subunit beta)
- BCL2L10 (BCL2 like 10)
- BCL6 (BCL6 transcription repressor)
- CCND2 (cyclin D2)
- CDO1 (cysteine dioxygenase type 1)
- CIB2 (calcium and integrin binding family member 2)
- COPZ1 (coat protein complex I subunit zeta 1)
- CSTA (cystatin A)
- CTSZ (cathepsin Z)
- DCAF11 (DDB1 and CUL4 associated factor 11)
- DNMT1 (DNA methyltransferase 1)
- DRD3 (dopamine receptor D3)
- EFCAB11 (EF-hand calcium binding domain 11)
- ETF1 (eukaryotic translation termination factor 1)
- FAM131A (family with sequence similarity 131 member A)
- FASTKD5 (FASTK mitochondrial RNA regulator 5)
- FBXO7 (F-box protein 7)
- FERMT2 (FERM domain containing kindlin 2)
- FGFR3 (fibroblast growth factor receptor 3)
- GABRR2 (gamma-aminobutyric acid type A receptor subunit rho2)
- GRIN1 (glutamate ionotropic receptor NMDA type subunit 1)
- GTF2E1 (general transcription factor IIE subunit 1)
- HNRNPA3 (heterogeneous nuclear ribonucleoprotein A3)
- IER3IP1 (immediate early response 3 interacting protein 1)
- IFT20 (intraflagellar transport 20)
- IFT81 (intraflagellar transport 81)
- IGFALS (insulin like growth factor binding protein acid labile subunit)
- IGSF3 (immunoglobulin superfamily member 3)
- IRF5 (interferon regulatory factor 5)
- ITGA2B (integrin subunit alpha 2b)
- ITGB4 (integrin subunit beta 4)
- JUN (Jun proto-oncogene, AP-1 transcription factor subunit)
- KCNA3 (potassium voltage-gated channel subfamily A member 3)
- KCNK5 (potassium two pore domain channel subfamily K member 5)
- KCNQ2 (potassium voltage-gated channel subfamily Q member 2)
- KIF22 (kinesin family member 22)
- KIR2DS5 (killer cell immunoglobulin like receptor, two Ig domains and short cytoplasmic tail 5)
- KNG1 (kininogen 1)
- LAMB4 (laminin subunit beta 4)
- LEPR (leptin receptor)
- LILRA6 (leukocyte immunoglobulin like receptor A6)
- MAPKBP1 (mitogen-activated protein kinase binding protein 1)
- MIF (macrophage migration inhibitory factor)
- MLN (motilin)
- NEU2 (neuraminidase 2)
- NR3C1 (nuclear receptor subfamily 3 group C member 1)
- NR3C2 (nuclear receptor subfamily 3 group C member 2)
- NR4A3 (nuclear receptor subfamily 4 group A member 3)
- NRG1 (neuregulin 1)
- NRP1 (neuropilin 1)
- NUBP2 (NUBP iron-sulfur cluster assembly factor 2, cytosolic)
- NUP42 (nucleoporin 42)
- PLXNB2 (plexin B2)
- PRPF18 (pre-mRNA processing factor 18)
- PRR16 (proline rich 16)
- PTMA (prothymosin alpha)
- PTPRC (protein tyrosine phosphatase receptor type C)
- SEC63 (SEC63 protein translocation regulator)
- SEPTIN6 (septin 6)
- SNRPD3 (small nuclear ribonucleoprotein D3 polypeptide)
- SYNRG (synergin gamma)
- TANK (TRAF family member associated NFKB activator)
- TBC1D1 (TBC1 domain family member 1)
- TCP11L1 (t-complex 11 like 1)
- TDRD3 (tudor domain containing 3)
- TGFB2 (transforming growth factor beta 2)
- TMEM62 (transmembrane protein 62)
- WSB1 (WD repeat and SOCS box containing 1)
- XK (X-linked Kx blood group antigen, Kell and VPS13A binding protein)
- ZBTB24 (zinc finger and BTB domain containing 24)
- ZNF821 (zinc finger protein 821)

Down-regulated or lower (132):
- CTRL (chymotrypsin like)
- NUS1P3 (NUS1 pseudogene 3)
- HEMK1 (HemK methyltransferase 1, mitochondrial release factors N(5)-glutamine)
- CRBN (cereblon)
- BABAM2 (BRISC and BRCA1 A complex member 2)
- CHIC2 (cysteine rich hydrophobic domain 2)
- CAB39 (calcium binding protein 39)
- CD28 (CD28 molecule)
- HROB (homologous recombination factor with OB-fold)
- MAP2K5 (mitogen-activated protein kinase kinase 5)
- TP53BP1 (tumor protein p53 binding protein 1)
- RALA (RAS like proto-oncogene A)
- ILK (integrin linked kinase)
- GPC4 (glypican 4)
- LIPA (lipase A, lysosomal acid type)
- AICDA (activation induced cytidine deaminase)
- DCTN3 (dynactin subunit 3)
- HOXA2 (homeobox A2)
- CCHCR1 (coiled-coil alpha-helical rod protein 1)
- STAT3 (signal transducer and activator of transcription 3)
- KHDC4 (KH domain containing 4, pre-mRNA splicing factor)
- DHTKD1 (dehydrogenase E1 and transketolase domain containing 1)
- CSN3 (casein kappa)
- BNIP3L (BCL2 interacting protein 3 like)
- COPS7A (COP9 signalosome subunit 7A)
- MNAT1 (MNAT1 component of CDK activating kinase)
- KLHL21 (kelch like family member 21)
- HEG1 (heart development protein with EGF like domains 1)
- FPR3 (formyl peptide receptor 3)
- ALOX5AP (arachidonate 5-lipoxygenase activating protein)
- APOBEC3G (apolipoprotein B mRNA editing enzyme catalytic subunit 3G)
- CCR9 (C-C motif chemokine receptor 9)
- SQOR (sulfide quinone oxidoreductase)
- CTSH (cathepsin H)
- ARID3B (AT-rich interaction domain 3B)
- GRIN2C (glutamate ionotropic receptor NMDA type subunit 2C)
- ASPN (asporin)
- GNAS (GNAS complex locus)
- APOE (apolipoprotein E)
- CHRNA5 (cholinergic receptor nicotinic alpha 5 subunit)
- ARHGAP25 (Rho GTPase activating protein 25)
- KDM3A (lysine demethylase 3A)
- PPP2R5B (protein phosphatase 2 regulatory subunit B'beta)
- TBC1D9B (TBC1 domain family member 9B)
- JADE2 (jade family PHD finger 2)
- BUB1 (BUB1 mitotic checkpoint serine/threonine kinase)
- ESR1 (estrogen receptor 1)
- AOC4P (amine oxidase copper containing 4, pseudogene)
- EEF1E1 (eukaryotic translation elongation factor 1 epsilon 1)
- DUS1L (dihydrouridine synthase 1 like)
- ZNF586 (zinc finger protein 586)
- SORBS3 (sorbin and SH3 domain containing 3)
- HSD17B11 (hydroxysteroid 17-beta dehydrogenase 11)
- CD7 (CD7 molecule)
- ADCY1 (adenylate cyclase 1)
- HDGFL3 (HDGF like 3)
- DDIT4 (DNA damage inducible transcript 4)
- SLC19A4P (solute carrier family 19 member 4, pseudogene)
- ATP6V0A1 (ATPase H+ transporting V0 subunit a1)
- ANXA5 (annexin A5)
- PHKG2 (phosphorylase kinase catalytic subunit gamma 2)
- SDHB (succinate dehydrogenase complex iron sulfur subunit B)
- DDX3X (DEAD-box helicase 3 X-linked)
- ALOX12 (arachidonate 12-lipoxygenase, 12S type)
- EML3 (EMAP like 3)
- ASB1 (ankyrin repeat and SOCS box containing 1)
- EXO5 (exonuclease 5)
- CDH10 (cadherin 10)
- C3 (complement C3)
- CEP85 (centrosomal protein 85)
- GOLGA7 (golgin A7)
- GET1 (guided entry of tail-anchored proteins factor 1)
- CCN2 (cellular communication network factor 2)
- GTF2E2 (general transcription factor IIE subunit 2)
- EDNRB (endothelin receptor type B)
- MAPKAPK5-AS1 (MAPKAPK5 antisense RNA 1)
- GINS4 (GINS complex subunit 4)
- CSH1 (chorionic somatomammotropin hormone 1)
- ANGPTL2 (angiopoietin like 2)
- LYRM1 (LYR motif containing 1)
- FFAR2 (free fatty acid receptor 2)
- SPAG7 (sperm associated antigen 7)
- C6orf62 (chromosome 6 open reading frame 62)
- DENND1C (DENN domain containing 1C)
- FLOT1 (flotillin 1)
- ARHGAP33 (Rho GTPase activating protein 33)
- VPS28 (VPS28 subunit of ESCRT-I)
- CYLD (CYLD lysine 63 deubiquitinase)
- AGXT (alanine--glyoxylate aminotransferase)
- CYP4B1 (cytochrome P450 family 4 subfamily B member 1)
- IGFBP3 (insulin like growth factor binding protein 3)
- JMJD6 (jumonji domain containing 6, arginine demethylase and lysine hydroxylase)
- BCR (BCR activator of RhoGEF and GTPase)
- CTF1 (cardiotrophin 1)
- USP6NL (USP6 N-terminal like)
- DCAF8 (DDB1 and CUL4 associated factor 8)
- CA14 (carbonic anhydrase 14)
- CCDC25 (coiled-coil domain containing 25)
- RPN1 (ribophorin I)
- CALU (calumenin)
- EML4 (EMAP like 4)
- DOP1A (DOP1 leucine zipper like protein A)
- ATXN7L1 (ataxin 7 like 1)
- CALM1 (calmodulin 1)
- LSM14A (LSM14A mRNA processing body assembly factor)
- CORO1A (coronin 1A)
- GADD45A (growth arrest and DNA damage inducible alpha)
- ANKRD10 (ankyrin repeat domain 10)
- DDX49 (DEAD-box helicase 49)
- KIF14 (kinesin family member 14)
- PTK2B (protein tyrosine kinase 2 beta)
- APBA1 (amyloid beta precursor protein binding family A member 1)
- GAPVD1 (GTPase activating protein and VPS9 domains 1)
- ABHD2 (abhydrolase domain containing 2, acylglycerol lipase)
- RAB11B (RAB11B, member RAS oncogene family)
- CFLAR (CASP8 and FADD like apoptosis regulator)
- CHD7 (chromodomain helicase DNA binding protein 7)
- FBXL12 (F-box and leucine rich repeat protein 12)
- TASOR2 (transcription activation suppressor family member 2)
- RECK (reversion inducing cysteine rich protein with kazal motifs)
- DDX4 (DEAD-box helicase 4)
- TWF2 (twinfilin actin binding protein 2)
- IGFBP1 (insulin like growth factor binding protein 1)
- EIF2B1 (eukaryotic translation initiation factor 2B subunit alpha)
- CBL (Cbl proto-oncogene)
- CALM3 (calmodulin 3)
- CREBBP (CREB binding lysine acetyltransferase)
- BMP15 (bone morphogenetic protein 15)
- IGSF9B (immunoglobulin superfamily member 9B)
- MELK (maternal embryonic leucine zipper kinase)
- CREB3L1 (cAMP responsive element binding protein 3 like 1)
- HFE (homeostatic iron regulator)

Gene set: CPC012 HA1E 6H-np-002491-10.0
